# BRD-K55743364

Organism: Homo sapiens
Source: Harmonizome dataset LINCS L1000 CMAP Chemical Perturbation Consensus Signatures
Set type: small molecule perturbation
Association: gene-small molecule associations by differential expression of gene following small molecule perturbation
Measurement: gene expression by L1000 assay

Increased expression (9):
- KCNB1 (potassium voltage-gated channel subfamily B member 1)
- RALYL (RALY RNA binding protein like)
- FLRT1 (fibronectin leucine rich transmembrane protein 1)
- IMPA2 (inositol monophosphatase 2)
- ABCB6 (ATP binding cassette subfamily B member 6 (LAN blood group))
- ATP5F1A (ATP synthase F1 subunit alpha)
- CIDEA (cell death inducing DFFA like effector a)
- TREML2 (triggering receptor expressed on myeloid cells like 2)
- RPL7 (ribosomal protein L7)

Decreased expression (14):
- POLR2I (RNA polymerase II subunit I)
- COX6B1 (cytochrome c oxidase subunit 6B1)
- TMEM147 (transmembrane protein 147)
- CAPNS1 (calpain small subunit 1)
- ATG16L1 (autophagy related 16 like 1)
- BID (BH3 interacting domain death agonist)
- ZNRD2 (zinc ribbon domain containing 2)
- TBCB (tubulin folding cofactor B)
- FBXO22 (F-box protein 22)
- TIMP1 (TIMP metallopeptidase inhibitor 1)
- RBM42 (RNA binding motif protein 42)
- ANKRD36 (ankyrin repeat domain 36)
- ELF2 (E74 like ETS transcription factor 2)
- ALCAM (activated leukocyte cell adhesion molecule)
